Organism: Homo sapiens
Source: Harmonizome dataset LINCS L1000 CMAP Signatures of Differentially Expressed Genes for Small Molecules
Set type: small molecule perturbation
Association: gene-small molecule associations by differential expression of gene following small molecule perturbation
Measurement: gene expression by L1000 assay

Increased expression (83):
TMEM158, PSPH, SDC2, KCNS3, COL1A2, SLC14A1, CD47, TUSC3, NUPR1, EFEMP1, SST, IGFBP2, LTB, CRIP2, ANXA11, TMSB15A, CLEC2B, CRABP2, BSG, SCNN1A, PTN, CAV1, UCP2, PPT1, ALOX5,
RUBCNL, CLIC5, ENO1, RGS10, GPM6A, SRD5A1, PTPRC, HLA-DQB1, SERPINA1, IFITM3, DOK5, PRSS16, ACP3, TMPRSS3, MAGEA3, EFHD1, NRP1, MAN1A1, MAPKAPK3, HLA-DQA1, MAGEA6, PRKCI, PSENEN, NEBL, TNNT1,
GJA1, PXDN, H2BC5, GULP1, P3H2, MME, PODXL, EGLN3, KDR, NMU, CHI3L1, DDX17, ADGRF5, MYOF, PCP4, P4HA1, GUK1, DPYD, LOC100507397, ARL4C, STC1, IFITM1, FLT1, GPX3, 1060P11.3,
ESRP1, IL7R, CEP15, LY96, LAMP2, IFT57, EPCAM, COL3A1

Decreased expression (210):
ABCF3, ACBD3, ADNP, ADO, AKR1B10, AKR1C1, AKR1C2, ALDH1A1, ALKBH1, ARL6IP1, ASXL2, ATMIN, AURKA, AVPI1, BAG5, BAMBI, BASP1, BCL6, BLCAP, BLM, BRPF1, CANT1, CCNA2, CCNF, CDC20,
CDC25A, CDC25B, CDCA4, CDK7, CDKN1A, CDKN1B, CDR2, CEBPA, CEBPB, CEBPZ, CEP76, CHERP, CHSY1, CITED2, CKS2, CRK, CRNKL1, CXCL8, CYP1A1, DAPK1, DDX21, DDX28, DKK1, DNAJA1, DNAJB1,
DNAJB9, DNMT3B, DUSP6, DUSP7, DYRK1A, ELL2, ENC1, ESF1, FABP5, FASTKD5, FKBP11, FOSL1, FOXJ3, FOXO1, FOXO3, FSCN1, GABPB1, GNL3, GPATCH8, GSDME, GSPT2, GTF2B, H2AX, HERPUD1, HEXIM1,
HMOX1, HNRNPL, HOPX, HSPA1A, HSPA2, HSPA8, HSPH1, IGHD, IGHM, IGKC, IGKV1-5, IGL, IGLJ3, IGLV2-23, IGLV3-19, IMP3, IPO7, IRS2, ISG20L2, JADE2, JMJD6, KANK1, KEAP1, KPNA2, KRT17,
LAT2, LMO2, LPAR1, LYZ, MAFF, MAK16, MAP3K4, MAPK6, MARCKS, MBNL2, MED17, MIS12, MKI67, MMD, MRFAP1L1, MSH6, MSL2, MTCL1, MYC, NCK1, NET1, NFIL3, NGDN, NOL11, NOL8,
NOP56, NRBF2, NRIP1, NUP153, NUP62, NUP98, NXT1, PALB2, PCNA, PDS5B, PHF20, PLIN2, PLK1, PLK4, POLR1D, PPFIBP2, PPIF, PPM1D, PPRC1, PRP4K, PRPF4, PTRH2, RAB14, RANBP2, RANBP6,
RBM12, RBM15, RNF139, RNF6, RNMT, RPL36AL, RRP1B, RRS1, SACS, SCAF8, SEC24B, SECISBP2L, SEL1L3, SERPINB2, SETD5, SIRT1, SLC20A1, SLC30A1, SLC38A2, SLC7A1, SMAD3, SMAD7, SMG8, SOX4, SPINK2,
SPRR1A, SRC, STIL, STK17A, SUV39H1, TBP, TBX3, TEX10, TIMM9, TIPARP, TLE1, TMEM97, TNPO1, TOB2, TRAF4, TRIM32, TSC22D2, TSKU, TUBB2A, TUBB3, TUBB4B, TXLNA, UBE2C, USP6NL, WDR82,
WEE1, WIPF2, XBP1, YTHDF1, YTHDF2, YTHDF3, ZBTB11, ZMYM2, ZNF146, ZNF189

Set: BRD-K01896723_2-morpholino-N-((5-nitro-1H-benzo[d]imidazol-2-yl)methyl)-9-(thiophen-3-yl)-9H-purin-6-amine_HEPG2_6.0_h_10.0_um
